AE-52-XF72_0.1uM
Homo sapiens, Harmonizome dataset NIBR DRUG-seq U2OS MoA Box Gene Expression Profiles

Dose=0.1uM, Dichlorphenamide, Carbonic Anhydrase Inhibitors targeting CA1, CA3, CA4, CA5A, CA8, CA11, CA12, CA5B, CA10 (Novartis, 3038)

Link: https://pubchem.ncbi.nlm.nih.gov/compound/3038
Set type: drug perturbation
Association: gene-drug perturbation associations by differential expression of gene following drug perturbation
Measurement: gene expression by RNA-seq

Increased expression (12):
APRT CST3 LGALS1 MCM4 FAU RPS29 RPL18A RPL37 NDUFS4 RPS21 RPS7 PPDPF

Decreased expression (2):
PKM, LRRC37B
